Indinavir-1000 mg/kg in CMC-Rat-Kidney-1d
Rattus norvegicus, Enrichr library DrugMatrix

Set type: genes differentially expressed in rat or human cells and tissues after a compound
Resource: https://ntp.niehs.nih.gov/drugmatrix/

Up-regulated or higher (303):
Abcb6, Abcc4, Abcf1, Acaa2, Acadl, Acads, Acat1, Acp2, Acss2, Actl6a, Adnp, Adora3, Afg3l2, Akap17a, Akr1a1, Akr7a3, Alad, Alkbh3, Amfr, Anapc5, Ankrd13c, Ap2m1, Apoe, Arl2bp, Arl6ip5,
Atp5f1a, Atp5mc2, Atp5mc3, Atp6v0b, Atp6v0e2, Atp6v1f, B3galnt1, Bdh2, Camk2n1, Ccl6, Cd74, Cdipt, Cggbp1, Chkb, Chst10, Cisd2, Cisd3, Clk4, Clns1a, Clybl, Cnppd1, Col6a3, Cope, Cops4, Cops6,
Cox19, Cpt1a, Csde1, Ctsf, Ctsl, Cul3, Cuta, Cxcl12, Cyp26b1, Dab2ip, Dcn, Ddx24, Decr1, Dennd6a, Diaph1, Dnaja2, Dnajb9, Dnajc15, Dnajc8, Dnpep, Dus1l, Dusp11, Eef1b2, Egfl8, Eif2s1,
Eif2s2, Eif3g, Eif4a1, Eif5, Elovl1, Emc10, Ephx2, Esd, Espn, Etnk1, Fahd2a, Fam20c, Fbxw5, Fcgrt, Fkbp5, Fn3k, Folr1, Fuom, Furin, Fxyd2, Gal, Gbe1, Gclc, Glb1, Glod5,
Glyatl2, Gnmt, Gss, Gstm1, Gstp1, Gstt1, Gstt3, Guk1, Haao, Hadh, Hdac6, Herpud1, Hmga2, Hspa8, Ibsp, Igfbp2, Immt, Inhbe, Inmt, Ip6k1, Itpa, Jade1, Kat5, Kcna2, Kgd4,
Khk, Klk1b3, Kmt2b, Lamp1, Lamtor2, Larp4b, Lias, Lman1, LOC690109, Lrrc42, Ltap1, Man2c1, Mcrip2, Med1, Mgat3, Mgst1, Mif, Mmp9, Mrpl15, Mrpl16, Mrpl28, Mrpl43, Mrpl9, Mrps24, Mrps7,
Msl2, Msrb1, Nat8f3, Naxe, Ndufa3, Ndufa5, Ndufb8, Ndufs7, Nfib, Nit1, Nlgn2, Nme2, Nme3, Nop53, Nptxr, Nr1h4, Nsmce1, Ntmt1, Odc1, Osgin1, Pabir1, Pacc1, Pacsin2, Palm2akap2, Pbld1,
Pccb, Pck1, Pck2, Pecr, Pfdn1, Pfdn5, Pgcka1, Plpbp, Plpp2, Plpp3, Pmm2, Pmpca, Pop5, Popdc2, Ppa1, Ppie, Ppp1r1a, Psma4, Psma5, Psmb10, Psmb7, Psmc2, Psmd12, Psmd4, Psme1,
Psme4, Ptcd3, PTHR1, Pts, Puf60, Raly, Rarres2, Rbbp6, Rbbp7, Rbis, Rbp1, Rbpms2, Ren, RGD1561181, RGD1563521, Rnaset2, Rpl12, Rpl29, Rpl32, Rpp14, Rps10, Rps11, Rps15, Rps17, Rps19,
Rps20, Rps3a, Rps8, Rrp7a, RT1-DMb, Sar1b, Sars1, Sdhb, Selenbp1, Sert1, Sertad1, Sgta, Slc17a5, Slc22a12, Slc22a18, Slc25a10, Slc25a25, Slc25a33, Slc3a1, Slc48a1, Slc4a4, Slc6a18, Slc9a3, Smad5, Smagp,
Snn, Snrnp27, Son, Sparc, Sptbn1, Sptlc1, St3gal6, Stt3b, Swi5, Tacr1, Tagln2, Taldo1, Tfam, Tgoln2, Thap3, Timm10, Timm13, Timm21, Tmed7, Tmem134, Tmem147, Tmem223, Tmem252, Tmem256, Tmem80,
Tmlhe, Tnfsf12, Trappc6a, Tspan3, Tst, Ttc1, Txn1, Ube2b, Ube2z, Ubl3, Ubxn6, Ugdh, Urm1, Urod, Use1, Usp2, Utp3, Vegfa, Vim, Vps51, Washc3, Wdfy1, Wfdc2, Yipf1, Yrdc,
Ythdf1, Zfand6, Zfp644

Down-regulated or lower (297):
Abhd17c, Acaa1b, Acadm, Acadvl, Acox1, Acsm2, Acy1, Adi1, Auh, Agrn, Agxt2, Ak3, Akr1b1, Akt1, Aldh6a1, Anp32a, Anp32e, Anpep, Anxa5, Apcs, Arf4, Arid2, Aspa, Atad1, Atp1b1,
Atp5f1c, Atp5pb, Atp5po, Atp6ap2, Atp6v1a, Bckdhb, Bckdk, Bkgd, Bmal1, Bri3, Btbd1, Bzw1, Calb1, Calm2, Calm3, Calml4, Canx, Cbr4, Ccdc47, Ccn2, Ccni, Cd63, Cdh1, Cdv3l1, Cela1,
Cept1, Chpt1, Clic4, Cltc, Cltrn, Cmpk1, Cndp1, Coa5, Comt, Copg1, Cotl1, Cox5a, Cpeb4, Crtap, Cryab, Cth, Ctsc, Ctsd, Ctsh, Cubn, Cx3cl1, Cxxc5, Cyb5a, Cycs, Dars1,
Dcxr, Ddc, Defb1, Degs1, Depp1, Dgkg, Dhrs11, Dhtkd1, Dio1, Dlat, Dmgdh, Dpp4, Dstn, Dusp3, Dusp7, Egf, Egln1, Ehd1, Emc3, Enpep, Epcam, Ethe1, Ewsr1, Ezr, Faap24,
Fahd1, Fbln5, Fbp1, Fbxw11, Fh, Fmo3, Fth1, Galnt11, Gatm, Gdi2, Gk, Golga7, Gsr, Hao2, Hfe, Hibadh, Hipk1, HIST1H4B, Hmgb1, Hnmt, Hnrnpf, Hnrnpk, Hnrnpm, Hprt1, Hsbp1,
Hspe1, Iah1, Idh3g, Igfbp5, Igsf11, Inpp5f, Isyna1, Itgb1, Kank1, Kdelr2, Klc1, Lactb2, Lamp2, Ldha, Ldhal1, Ldhb, Lhpp, LOC103690178, LOC302085, Lrp2, Lrpap1, Lyz2, Maf, Manba, Map2k1,
Map4k3, Mdh2, Mpc1, Mrfap1, Mrpl17, Msmo1, Mtarc2, Mtch2, Myh9, Ndrg1, Ndufb11, Nedd4, Nek7, Nherf1, Nit2, Nlrp6, Npm1, Nptn, Nr3c1, Nrep, Nudt4, P4hb, Pah, Parp16, Pawr,
Pcbp1, Pdk2, Perp, Pgam1, Pgk1, Pgrmc1, Picalm, Pitpnb, Plac8, Plau, Plekha1, Plekhb2, Pllp, Pnrc1, Pnrc2, Podxl, Ppfibp1, Ppm1b, Ppp1cc, Ppp2ca, Ppp2r1b, Prdx1, Prodh2, Psat1, Psma1,
Psmd2, Psph, Ptger3, Ptpro, Pttg1ip, Rab11a, Rab11b, Rab29, Ranbp1, Rdh16, Rfk, RGD1564906, RGD1565889, Rheb, Rhoa, Rida, Rnf10, Rnf19a, Rnf5, Rnpep, Rnps1, Rpl10, Rpl39, Rpl6, Rraga,
S100a4, Sc5d, Sdcbp, Sdhd, Sec11a, Sec11c, Sec63, Selenop, Sephs1, Serp1, Sesn1, Sirt7, Skap2, Slc16a1, Slc19a1, Slc22a2, Slc22a5, Slc25a3, Slc25a4, Slc27a2, Slc29a3, Slc31a2, Slc37a4, Slc38a2, Slc7a9,
Slco1a1, Snw1, Snx5, Snx6, Sod1, Sorbs1, Sostdc1, Spp1, Spp2, Srsf11, Srsf5, Ssr3, Stmp1, Suclg1, Sult1c2a, Sumo3, Tagln, Tardbp, Tceal9, Tcp1, Tff3, Thada, Timm23, Tln1, Tmbim6,
Tmed2, Tmem248, Tpm4, Tpt1, Tram1, Tsc22d1, Tspan12, Ttyh3, Tubb4b, Uba3, Ubqln1, UGT1A6, Upb1, Uqcrh, Vps29, Wbp2, Wls, Wsb2, Wwc2, Ybx1, Ywhah, Zfp36l1
